Organism: Homo sapiens
Source: Harmonizome dataset Carcinogenome Chemical Perturbation Carcinogenicity Signatures
Set type: small molecule perturbation
Association: gene-small molecule perturbation associations by differential expression of gene following small molecule perturbation
Measurement: gene expression by L1000 assay

Increased expression (45):
CYCS MINDY1 MSRA ADGRE5 TREM1 E2F2 UBQLN2 NOTCH1 STK10 MICALL1 CASP2 GPER1 TLR4 SSBP2 ADO DDX42 PRAF2 HELZ FKBP10 PAF1 COQ8A MNT DDIT4 CCDC90B CHEK2
BPTF MBOAT7 PHF21A FAM8A1 TRIOBP CMTM6 ZNF587 ING1 HAUS2 JTB NPTN CYFIP2 LYN ASF1B TSEN34 USP36 ADORA2B MEST RAD51D ZNF16

Decreased expression (60):
DNM1L, CASP3, DNAJA3, UGDH, SMNDC1, LDHD, CASP7, IARS2, HSD17B11, MRPS2, POLR2I, HSPB1, CDC20, HMGCS1, PPP2R3C, TRAPPC3, LYPLA1, GNAS, GRWD1, OXA1L, DHRS7, ATP6V1D, COX6B1, YARS2, CAPNS1,
RGS2, FIS1, COL15A1, SPAG4, DSG2, MTUS1, NOC2L, TMEM147, HLA-DMA, TOMM34, ACSM1, EIF3CL, MRPS35, DNAJB6, CLEC16A, NR5A2, LRFN3, ZNF135, PEX6, TUFM, SNRPC, SERHL2, LMBR1L, RUVBL2, SPARCL1,
LSM5, MAP4K4, ALDH1A1, CYP4F8, ACAD8, CCL17, IL36RN, TMEM186, GTF3C3, RBM14-RBM4

Gene set: CRCGN011_HEPG2_24H:L20
retrorsine 9.68 um perturbation at 24 h in HEPG2 (Carcinogenome)
